Gene set: Osimertinib (mesylate)_SNU-423
Species: Homo sapiens
Database: Harmonizome dataset Tahoe Therapeutics Tahoe 100M Perturbation Atlas
Description: Osimertinib (mesylate) perturbation in SNU-423 cell line (Tahoe Therapeutics)
Set type: drug perturbation
Association: gene-drug perturbation associations by differential expression of gene following drug perturbation
Measurement: gene expression by RNA-seq

Increased expression (100):
MYH9, FTH1, NAMPT, FN1, ELL2, SPARC, EEF2, HSP90AB1, CADM1, SFTPA2, UGCG, ZNF292, SPAG9, ATP13A3, USP9X, ARRDC3, PLOD2, HELZ, OGA, IGFN1, RB1CC1, NPM1, TOP2A, ADM, SPTBN1,
UBA6, MXI1, ITGB1, SERPINE1, MSN, PCBP2, PDE10A, VEGFA, HIF1A, FLNA, MYOF, ANLN, GOLGA4, P4HA1, CENPF, ESYT2, MKI67, PHLDB2, FNDC3B, FHIP1A, RBPJ, BCLAF1, ANXA2, KDM6A, TENT5A,
APP, HNRNPA1, KDM3A, CCNL1, HIVEP2, TNIP1, HUWE1, LCORL, PTPRJ, NAV2, USP37, CTNNB1, FLNB, NUP153, UBE2E1, TMSB4X, EEF1A1, ERRFI1, SNX9, CHD1, AFDN, PGK1, CKAP5, STAT1, DENND5A,
CORO1C, TSC22D2, HNRNPU, RAB8B, RNF145, CRIM1, ICAM1, IL1RAP, PICALM, FOXO3, KMT2E, SMG1, AHR, PIK3C2A, OPTN, DDX3X, MATR3, PNISR, CSDE1, KIF13A, NT5C2, CNNM2, TPX2, PDK3, TTK

Decreased expression (100):
GAPDH, VIM, KCNMA1, HLA-B, IQCJ-SCHIP1, IER3, HMGA2, HSPA5, TPT1, GLIS3, AGAP1, FTL, TMSB10, CDH13, MAGI2, MARCKS, RPS6, MT2A, RPS24, FRMD4A, ZBTB20, GRIN2A, ACTG1, IMMP2L, ASPH,
ZSWIM6, NAV1, RPS8, SMYD3, RPL35A, EXT1, VCL, NDRG1, RPS23, HSP90B1, DIAPH2, PAPPA, ITGA2, FRMPD4, IGFBP3, SLC38A2, HLA-A, ENO1, EGR1, AFF3, RPLP1, TANC2, RPL23, RPLP2, GOLGB1,
INTS6, SQSTM1, HDAC9, IL1RAPL1, CTSD, SCD, TMEM132D, SLC38A1, GNAS, GNB1, BICC1, RND3, ZMYND8, LPP, RPL19, PNRC1, RPS19, FBXL7, EFNA5, PHLDA1, RPL32, LDHA, ATXN1, RPS12, NABP1,
RPL34, PCLO, GBE1, LOC112694756, RPS21, RPS13, SPDYA, RAI14, P4HB, RPL9, RAD51B, RAB7A, RPL36A, SAMD3, ADAM12, FNIP1, ZBTB38, RPL37A, RPL38, ATRX, CXCL8, EXOC4, ZCCHC7, RPS10, COL5A1
